Gene list: tolbutamide-142
Species: Homo sapiens
Database: Harmonizome dataset CMAP Signatures of Differentially Expressed Genes for Small Molecules
Set type: small molecule perturbation
Association: gene-small molecule associations by differential expression of gene following small molecule perturbation
Measurement: gene expression by microarray

Increased expression (99):
- CARS2 (cysteinyl-tRNA synthetase 2, mitochondrial)
- ADIRF (adipogenesis regulatory factor)
- AFF2 (ALF transcription elongation factor 2)
- PTOV1 (PTOV1 extended AT-hook containing adaptor protein)
- ATXN2L (ataxin 2 like)
- SLC6A8 (solute carrier family 6 member 8)
- SIDT2 (SID1 transmembrane family member 2)
- PCGF1 (polycomb group ring finger 1)
- FKBP2 (FKBP prolyl isomerase 2)
- LRP6 (LDL receptor related protein 6)
- CD44 (CD44 molecule (IN blood group))
- LHX3 (LIM homeobox 3)
- NFATC2IP (nuclear factor of activated T cells 2 interacting protein)
- H2BC5 (H2B clustered histone 5)
- PLSCR3 (phospholipid scramblase 3)
- SLC25A28 (solute carrier family 25 member 28)
- RNF13 (ring finger protein 13)
- DNAJC24 (DnaJ heat shock protein family (Hsp40) member C24)
- CASP8AP2 (caspase 8 associated protein 2)
- ALDH4A1 (aldehyde dehydrogenase 4 family member A1)
- HIGD1A (HIG1 hypoxia inducible domain family member 1A)
- FANCA (FA complementation group A)
- MBNL2 (muscleblind like splicing regulator 2)
- PPP1R10 (protein phosphatase 1 regulatory subunit 10)
- CXXC1 (CXXC finger protein 1)
- ARMH3 (armadillo like helical domain containing 3)
- TESK1 (testis associated actin remodelling kinase 1)
- PPIL2 (peptidylprolyl isomerase like 2)
- CIAO3 (cytosolic iron-sulfur assembly component 3)
- PRKAR1B (protein kinase cAMP-dependent type I regulatory subunit beta)
- PLEC (plectin)
- NMT1 (N-myristoyltransferase 1)
- PPP1R8 (protein phosphatase 1 regulatory subunit 8)
- TNFRSF21 (TNF receptor superfamily member 21)
- CHMP4A (charged multivesicular body protein 4A)
- TRAF2 (TNF receptor associated factor 2)
- CA11 (carbonic anhydrase 11 (inactive))
- ACRV1 (acrosomal vesicle protein 1)
- UBE3A (ubiquitin protein ligase E3A)
- TUBA3C (tubulin alpha 3c)
- SARAF (store-operated calcium entry associated regulatory factor)
- PPP1R12A (protein phosphatase 1 regulatory subunit 12A)
- CIC (capicua transcriptional repressor)
- MBD1 (methyl-CpG binding domain protein 1)
- PRDX2 (peroxiredoxin 2)
- DGUOK (deoxyguanosine kinase)
- TP53BP1 (tumor protein p53 binding protein 1)
- SIVA1 (SIVA1 apoptosis inducing factor)
- CPT2 (carnitine palmitoyltransferase 2)
- CBR1 (carbonyl reductase 1)
- PCTP (phosphatidylcholine transfer protein)
- CALHM2 (calcium homeostasis modulator family member 2)
- VRK3 (VRK serine/threonine kinase 3)
- LDAH (lipid droplet associated hydrolase)
- BCL7A (BAF chromatin remodeling complex subunit BCL7A)
- SNRNP35 (small nuclear ribonucleoprotein U11/U12 subunit 35)
- GBA1LP (glucosylceramidase beta 1 like, pseudogene)
- VPS33A (VPS33A core subunit of CORVET and HOPS complexes)
- ITPR3 (inositol 1,4,5-trisphosphate receptor type 3)
- PDCD4 (programmed cell death 4)
- C2CD3 (C2 domain containing 3 centriole elongation regulator)
- NUP210 (nucleoporin 210)
- HDAC7 (histone deacetylase 7)
- IFT20 (intraflagellar transport 20)
- POP1 (POP1 ribonuclease P/MRP subunit)
- MRPL34 (mitochondrial ribosomal protein L34)
- TAOK1 (TAO kinase 1)
- MEAK7 (MTOR associated protein MEAK7)
- CACNG4 (calcium voltage-gated channel auxiliary subunit gamma 4)
- WASHC3 (WASH complex subunit 3)
- TTLL4 (tubulin tyrosine ligase like 4)
- H3C8 (H3 clustered histone 8)
- SYNGR3 (synaptogyrin 3)
- DYRK2 (dual specificity tyrosine phosphorylation regulated kinase 2)
- FCHO1 (FCH and mu domain containing endocytic adaptor 1)
- SIAH2 (siah E3 ubiquitin protein ligase 2)
- SAP18 (Sin3A associated protein 18)
- VDR (vitamin D receptor)
- PRKCI (protein kinase C iota)
- IGF1R (insulin like growth factor 1 receptor)
- ZBED1 (zinc finger BED-type containing 1)
- NOTCH3 (notch receptor 3)
- SCPEP1 (serine carboxypeptidase 1)
- USF2 (upstream transcription factor 2, c-fos interacting)
- DVL3 (dishevelled segment polarity protein 3)
- PC (pyruvate carboxylase)
- ICAM1 (intercellular adhesion molecule 1)
- SLC66A2 (solute carrier family 66 member 2)
- PRICKLE3 (prickle planar cell polarity protein 3)
- CBX8 (chromobox 8)
- SLC50A1 (solute carrier family 50 member 1)
- TEAD4 (TEA domain transcription factor 4)
- SLC25A14 (solute carrier family 25 member 14)
- INPP4A (inositol polyphosphate-4-phosphatase type I A)
- IDH2 (isocitrate dehydrogenase (NADP(+)) 2)
- POT1 (protection of telomeres 1)
- SORBS3 (sorbin and SH3 domain containing 3)
- RAI14 (retinoic acid induced 14)
- SURF2 (surfeit 2)

Decreased expression (95):
- ABL2 (ABL proto-oncogene 2, non-receptor tyrosine kinase)
- ADAM23 (ADAM metallopeptidase domain 23)
- AGRP (agouti related neuropeptide)
- AMT (aminomethyltransferase)
- ASIC4 (acid sensing ion channel subunit family member 4)
- B3GNT3 (UDP-GlcNAc:betaGal beta-1,3-N-acetylglucosaminyltransferase 3)
- BARX2 (BARX homeobox 2)
- BCORL1 (BCL6 corepressor like 1)
- CA14 (carbonic anhydrase 14)
- CA7 (carbonic anhydrase 7)
- CATSPERZ (catsper channel auxiliary subunit zeta)
- CAV3 (caveolin 3)
- CCDC7 (coiled-coil domain containing 7)
- CCNP (cyclin P)
- CD5 (CD5 molecule)
- CDC42SE1 (CDC42 small effector 1)
- CFAP74 (cilia and flagella associated protein 74)
- CHRNA6 (cholinergic receptor nicotinic alpha 6 subunit)
- CHST10 (carbohydrate sulfotransferase 10)
- CHST5 (carbohydrate sulfotransferase 5)
- CLCA1 (chloride channel accessory 1)
- CNR2 (cannabinoid receptor 2)
- CNTFR (ciliary neurotrophic factor receptor)
- CNTNAP1 (contactin associated protein 1)
- CPNE7 (copine 7)
- CRABP1 (cellular retinoic acid binding protein 1)
- CTSK (cathepsin K)
- CYP27B1 (cytochrome P450 family 27 subfamily B member 1)
- DHCR24 (24-dehydrocholesterol reductase)
- DHRS3 (dehydrogenase/reductase 3)
- DMBT1 (deleted in malignant brain tumors 1)
- EDAR (ectodysplasin A receptor)
- EGR3 (early growth response 3)
- EHD4 (EH domain containing 4)
- ERN2 (endoplasmic reticulum to nucleus signaling 2)
- FAAH (fatty acid amide hydrolase)
- FAM153A (family with sequence similarity 153 member A)
- FAM222B (family with sequence similarity 222 member B)
- FLNC (filamin C)
- FMO4 (flavin containing dimethylaniline monoxygenase 4)
- FMO6P (flavin containing dimethylaniline monoxygenase 6, pseudogene)
- FMOD (fibromodulin)
- GGTLC1 (gamma-glutamyltransferase light chain 1)
- GNG4 (G protein subunit gamma 4)
- GPR27 (G protein-coupled receptor 27)
- GRPR (gastrin releasing peptide receptor)
- GSTM5 (glutathione S-transferase mu 5)
- H2AC18 (H2A clustered histone 18)
- H3C6 (H3 clustered histone 6)
- HTR1B (5-hydroxytryptamine receptor 1B)
- HTR6 (5-hydroxytryptamine receptor 6)
- IGF2BP2 (insulin like growth factor 2 mRNA binding protein 2)
- IMPDH1 (inosine monophosphate dehydrogenase 1)
- LIMS2 (LIM zinc finger domain containing 2)
- LRRC15 (leucine rich repeat containing 15)
- LYPD3 (LY6/PLAUR domain containing 3)
- MAL (mal, T cell differentiation protein (MAL blood group))
- MAN2B2 (mannosidase alpha class 2B member 2)
- MMACHC (metabolism of cobalamin associated C)
- MOB3B (MOB kinase activator 3B)
- MRPL41 (mitochondrial ribosomal protein L41)
- MRPL52 (mitochondrial ribosomal protein L52)
- NOC4L (nucleolar complex associated 4 homolog)
- NOD1 (nucleotide binding oligomerization domain containing 1)
- PALM (paralemmin)
- PIGR (polymeric immunoglobulin receptor)
- PLEKHG6 (pleckstrin homology and RhoGEF domain containing G6)
- PODXL (podocalyxin like)
- PSAT1 (phosphoserine aminotransferase 1)
- PZP (PZP alpha-2-macroglobulin like)
- RBMS3 (RNA binding motif single stranded interacting protein 3)
- RPAP1 (RNA polymerase II associated protein 1)
- SAG (S-antigen visual arrestin)
- SLC13A4 (solute carrier family 13 member 4)
- SLC22A14 (solute carrier family 22 member 14)
- SLC36A1 (solute carrier family 36 member 1)
- SPRY1 (sprouty RTK signaling antagonist 1)
- SRPK3 (SRSF protein kinase 3)
- SULT1B1 (sulfotransferase family 1B member 1)
- TBXT (T-box transcription factor T)
- TCEA2 (transcription elongation factor A2)
- TEAD1 (TEA domain transcription factor 1)
- TFAP4 (transcription factor AP-4)
- TFCP2L1 (transcription factor CP2 like 1)
- TIMM10 (translocase of inner mitochondrial membrane 10)
- TMPRSS6 (transmembrane serine protease 6)
- TNFRSF8 (TNF receptor superfamily member 8)
- TRAPPC14 (trafficking protein particle complex subunit 14)
- TRPM2 (transient receptor potential cation channel subfamily M member 2)
- TRPV2 (transient receptor potential cation channel subfamily V member 2)
- TSC22D4 (TSC22 domain family member 4)
- TVP23B (trans-golgi network vesicle protein 23 homolog B)
- VPS39 (VPS39 subunit of HOPS complex)
- WDR43 (WD repeat domain 43)
- ZNF747 (zinc finger protein 747)
